Organism: Homo sapiens
Source: Enrichr library LINCS L1000 Chem Pert Consensus Sigs
Set type: genes differentially expressed after treatment with a drug or compound
Resource: https://maayanlab.cloud/sigcom-lincs/#/Download

Up-regulated or higher (245):
PDZD8, CLTC, IL4R, FOLR2, BSPRY, GNAI1, DKK1, GSTA1, CANT1, NDUFB1, RTL8C, ACSL1, HOXB6, CCNB1, CCNE2, CAPN3, KIF14, MAF, EPB41L4B, IPO13, SLC3A1, NDUFB8, VWA1, MAOB, FASTKD3,
SPINK1, TM7SF3, CRISP3, CD2, COX7A1, APLP1, FAM107A, WFDC1, LRP2, SEC62, HOXC10, DAB2, CALB1, FCER1A, ASPH, IL27RA, CYP1B1, CAPZB, OXA1L, COL15A1, CHUK, HNMT, CCN3, EGLN3, CAMK2N1,
SULT1C2, CD1A, F3, THOC2, RASGRP1, FBN2, IL32, VAT1, LRRN3, CDK18, SPAG4, PRKCQ, CXCL13, CADM1, TM9SF3, AGT, GPRC5A, RCAN2, EVI2A, AHNAK2, GZMK, ADAM8, MRPS16, VAMP8, S100A7,
PCP4, GOLT1B, EREG, EPB41L3, SLC6A3, CA12, CTSH, SSBP2, TNFSF10, MGAM, HLA-DQA1, CALM3, IL17RB, TESC, GMFG, NR2F1, CRELD2, DERA, TCN1, TUFT1, MGP, WWTR1, ITGAV, BTBD3, EAPP,
PAH, PRPF4, CD3D, BHMT, RAB27A, OSBPL1A, SOCS1, GOT2, CCL20, TUBA4A, BEX3, SELENOP, TGFA, RASGRP3, ZIC1, NFASC, EPHA3, CTBP2, MSRB1, ABCA1, PRDX2, KCNJ15, CPM, PCCB, HSPG2,
PLOD2, GRB14, LITAF, RRS1, CLEC2B, CIT, OTULINL, ECHS1, CXCL12, IKBKE, FXYD2, PLEKHA1, CD8A, LPCAT1, CXCR3, PGAM1, CYFIP2, COQ8A, NHERF1, MBP, UBL5, FBLN1, AVPI1, RAI14, BPHL,
ENPP2, GALNT3, SH2D1A, RRAGD, HPN, RGS10, PDCD4, BRPF1, CPVL, TOB2, MRPL16, SLC31A2, HSPA2, DENND2D, HAL, ROGDI, LCP2, DLX2, TUBB4A, A2M, RNF128, RBX1, FABP7, F5, SMARCA1,
COL4A5, CXCL9, ARHGDIB, EIF5B, HOXC6, GSTO1, PLS3, NUSAP1, TMEM204, MAN1C1, CP, ASPA, GPX3, ECI2, MRPL57, NFATC3, PFN2, ZHX2, ATP6V1D, GIMAP5, RGCC, MCOLN1, ABCG1, ARG1, C3AR1,
SCRN1, ZNF281, PLVAP, CCNA2, CCDC86, INPP4B, ACTA2, CST7, PLPP1, ZDHHC6, GATM, SDHA, CRK, C3, TMEM165, CKB, CLDN8, CDKN2C, BMP4, HPGD, CA2, FYB1, CLNS1A, HOXB7, UGT8,
BHMT2, CD1B, SMCO4, ASPN, RBPJ, AKR7A2, PEG10, CD44, COCH, LPP, TMEM223, CSF2RB, GPR37, POLR2I, SLC27A2, ALOX5, ATP8B4, RAB38, NDRG1, UQCR10

Down-regulated or lower (241):
SCN3A, FKBP11, ZNF586, PSD3, SOX17, NRGN, CEP57, TM4SF1, KRT5, IDH1, LY96, APLP2, CLIC5, ZSCAN18, LAT2, SLC34A2, MYRIP, FEZ2, FASN, IFI30, TNFAIP6, CDC20, CUTA, GUSB, MTHFD2,
CX3CL1, ELK3, KIF5C, RRAS2, ANKRD10, PF4, OGT, FOSB, PGD, LZTFL1, COL11A1, TAC1, CAD, EIF1AY, ACAT2, CLIC4, NAMPT, NGRN, FN1, CDH11, TSPAN8, MAGEA3, NSDHL, KRT15, OLFM4,
LXN, SFN, CYP51A1, MT1M, GPX1, XPO7, ZFPM2, RANBP9, PDLIM4, CEBPB, FHL1, HMOX1, ASNS, LY6E, CTH, MUC16, INSIG1, MAFB, ANOS1, RGS16, HSPA1A, PCMTD2, TBC1D9, UGT2B28, DKK3,
ERP29, TFPI, RIN2, NFIB, OXTR, MSLN, PAN2, ALCAM, PFKM, GNAS, TSC22D1, CLGN, FLRT3, ZNF91, PLCB1, TSPAN12, HMGCS1, TMEM100, LDLR, ANXA1, SUB1, BCHE, SLC22A4, PLXNB1, STEAP1,
KRT18, REG3A, GNG11, MTERF3, FRY, SLCO1B3, IRAK1, YPEL5, PPP1R15A, GMPR, KLK5, GTF2IRD1, NUDT11, SLC1A1, SOX11, C2CD2, PRSS3, ALOX15B, NNMT, GADD45B, DDX10, ORC1, MEIS1, TRIM22, JMJD1C,
COL10A1, FOXN3, SRGN, SMYD3, ZNF587, LDOC1, IFITM1, ZNF83, GULP1, PRKD1, ARC, MCUR1, CXCL6, CSTA, RAMP1, ID4, TOMM34, KDM5D, FOS, RXYLT1, MMP7, HMGA1, AHR, CLEC7A, NINL,
PDGFA, FDFT1, VCAN, IRS2, PLD3, SCUBE2, MSMO1, FTH1, FBXO21, EMP3, CD200, PENK, SERPINA3, EIF5A, RNF38, CST3, GSTA4, FCGRT, FNBP1L, TUSC3, KRT19, TSPAN7, MMP16, CBS, ETS2,
EPHB2, RBP1, RARRES1, TRIM29, ASXL2, ITPR3, GPA33, COL6A2, CCK, LAMP5, SIK1, IFRD2, TGIF1, CD36, HSPA6, TLE4, DMTF1, LY86, HSPH1, FSD1, SCG2, CCT2, LPIN1, CST1, MN1,
SMYD2, DPYSL2, SLC24A3, MBOAT7, SQLE, SCGB2A2, CSAD, NPIPB3, LSS, KRT8, BID, GCH1, LMO2, DHCR24, KRT14, LRP4, TMEM158, CSPG5, ESR1, CUX2, KRT6B, HSPA8, PTCH1, GAS6, EPYC,
NPY1R, TEX10, SYBU, APBB2, ZNF532, FABP4, DNAJC12, FZD6, IDI1, BAZ2B, TFF1, KLF2, TLR4, PROM1, ZSCAN31, LYPD1

Gene list: Lavendustin-C
